# WNT5A

Organism: Homo sapiens
Source: Harmonizome dataset CM4AI KOLF21J CRISPRi Gene Perturbation Atlas
Set type: gene perturbation
Association: gene-gene perturbation associations by differential expression of gene A following perturbation of gene B
Measurement: gene expression by RNA-seq

wingless-type MMTV integration site family, member 5A. The WNT gene family consists of structurally related genes which encode secreted signaling proteins. These proteins have been implicated in oncogenesis and in several developmental processes, including regulation of cell fate and patterning during embryogenesis. This gene encodes a member of the WNT family that signals through both the canonical and non-canonical WNT pathways. This protein is a ligand for the seven transmembrane receptor frizzled-5 and the tyrosine kinase orphan receptor 2. This protein plays an essential role in regulating developmental pathways during embryogenesis. This protein may also play a role in oncogenesis. Mutations in this gene are the cause of autosomal dominant Robinow syndrome. Alternate splicing results in multiple transcript variants. [provided by RefSeq, Jan 2012] (NCBI Entrez Gene Database, 7474)

Increased expression (251):
EPHA5, CSF1R, CPA3, ASCL5, RAPSN, VWF, SCN7A, PCDHB9, MMP13, ZC3H12D, FES, ADAM33, ANKRD2, REM2, NIPAL4, PTPN7, OTP, GBA3, AZIN2, KLHDC1, GRK7, CFAP54, TMIGD2, SHE, PLET1,
CHADL, SERPINE3, DEGS2, EQTN, FGF20, HGF, ADRB2, NPAP1, CAMP, SCGB3A1, IGFL3, CHRND, SLC46A2, CTRC, MS4A4E, DUSP10, KCNE1, CRX, KYNU, S100A1, COL15A1, GNRHR, MISP, UCP1, CORO6,
MYO1A, CPLX3, KHDC3L, SLC28A2, AADACL3, KCNJ9, GFAP, TUBB8, FCRL5, SLC23A3, SLC39A5, RFPL2, RGL4, GADL1, MS4A15, FFAR4, CATSPERT, DNAAF9, SPACA9, LOC122539214, NIBAN3, CCDC9B, SELE, ERVW-1, MCHR2,
GPX6, GPR35, TRPC7, RTL5, FLACC1, SPDYE9, SPMAP1, DRC5, CIMAP1A, THSD8, TBC1D3I, FAM240C, PNMA8C, ACP7, GLYATL1B, MUCL3, H2BW2, SPI1, HTRA3, KRT80, TMEM235, FPGT, ITK, SNX20, IFIT2,
NKX2-2, PPP2R5C, TAS2R31, ZNF98, PIGZ, NDRG1, CYP3A4, IAPP, PIWIL1, MUSTN1, TMPRSS4, IFIT1B, MYEOV, MYPN, UGT2B4, LRRN4CL, LTF, IL1R1, SASH3, CELA2A, ABCC9, ASAH2, CAMK2B, F2RL3, TREH,
TAF7L, CDH10, CBX8, ALDH3B1, RANBP3L, RSPH10B, PHGDH, DUOX2, CXCR6, LCP2, FGF18, ACTR3C, C9orf57, NTSR1, SERPIND1, MYF5, NIM1K, KLHL6, ENTPD2, AGXT2, TCAP, ALDH3A1, CLUL1, TSPAN16, POU4F1,
SERPINB3, IL25, GOLGA8M, CCDC177, RGS4, SLC38A3, SIGLEC15, LMOD3, ISLR, P2RX2, TTC16, CWH43, CRTAM, PIP, HTR1B, AGAP2, OR52N2, TRPM8, TAS2R46, NRSN1, SEL1L2, ICAM4, ICAM5, ASCL3, TMEM88,
IL37, GCSAML, CEACAM20, OXER1, DHRS2, LEP, FOXP3, LOC105378220, CD8A, SLC22A7, LHX1, TAS2R43, TRPM5, PSMA8, TPPP, RTP4, RAB24, SGIP1, RGS22, PPP1R36, MFNG, RHD, TAF5L, UBXN2B, RAB21,
PLEKHG4B, RIN1, PTPRR, PHF24, SLC6A2, TTLL9, KLHDC8A, KRCC1, FBXL18, GCNT1, TMED9, MYPOP, CD52, PCDHGA11, ADCY10, DNAL1, KMT5A, CKMT1A, B4GALNT4, INTS11, SLC35F5, ASB16, FUBP3, ALMS1, PTPN5,
PHYHIP, CSTPP1, DENND4A, POC5, POLR1G, PKIA, UBXN2A, BPNT2, SPAG5, MAP4K3, GALNS, NXN, MISO1, ELOVL6, PRR5L, ARL6IP5, RNF8, NOMO3, MAPK3, PARP12, VIPAS39, MPC1, MRM3, PLK3, EI24,
INPP5E

Decreased expression (139):
- GDF3 (growth differentiation factor 3)
- MYLK3 (myosin light chain kinase 3)
- STAT4 (signal transducer and activator of transcription 4)
- TMEM213 (transmembrane protein 213)
- LINC02762 (long independently transcribed non-coding RNA 2762)
- RALGAPA1 (Ral GTPase activating protein catalytic subunit alpha 1)
- GPRASP3 (G protein-coupled receptor associated sorting protein family member 3)
- HACD3 (3-hydroxyacyl-CoA dehydratase 3)
- TFPI (tissue factor pathway inhibitor)
- PCDHB15 (protocadherin beta 15)
- CAPS (calcyphosine)
- ANGPTL4 (angiopoietin like 4)
- SHBG (sex hormone binding globulin)
- ZNF28 (zinc finger protein 28)
- SLC12A5 (solute carrier family 12 member 5)
- TRAM1L1 (translocation associated membrane protein 1 like 1)
- ZFP3 (ZFP3 zinc finger protein)
- CSMD3 (CUB and Sushi multiple domains 3)
- P2RX7 (purinergic receptor P2X 7)
- LONRF2 (LON peptidase N-terminal domain and ring finger 2)
- ZFP28 (ZFP28 zinc finger protein)
- BTLA (B and T lymphocyte associated)
- PKP1 (plakophilin 1)
- DNAJC5G (DnaJ heat shock protein family (Hsp40) member C5 gamma)
- AIFM2 (AIF family member 2, ferroptosis suppressor)
- TNFRSF13C (TNF receptor superfamily member 13C)
- LOC390937
- EPHX4 (epoxide hydrolase 4)
- GDNF (glial cell derived neurotrophic factor)
- PCDHB14 (protocadherin beta 14)
- TRPV2 (transient receptor potential cation channel subfamily V member 2)
- ACHE (acetylcholinesterase (Yt blood group))
- ZNF610 (zinc finger protein 610)
- PER2 (period circadian regulator 2)
- EHD3 (EH domain containing 3)
- AKR7L (aldo-keto reductase family 7 like (gene/pseudogene))
- CYP2C8 (cytochrome P450 family 2 subfamily C member 8)
- CNIH3 (cornichon family AMPA receptor auxiliary protein 3)
- TRIM7 (tripartite motif containing 7)
- C10orf105 (chromosome 10 open reading frame 105)
- GDPD4 (glycerophosphodiester phosphodiesterase domain containing 4)
- NCKAP5L (NCK associated protein 5 like)
- GBX1 (gastrulation brain homeobox 1)
- UBXN10 (UBX domain protein 10)
- PANK4 (pantothenate kinase 4 (inactive))
- GIPR (gastric inhibitory polypeptide receptor)
- CDH24 (cadherin 24)
- LOXHD1 (lipoxygenase homology PLAT domains 1)
- PLAC8 (placenta associated 8)
- YPEL2 (yippee like 2)
- ACTMAP (actin maturation protease)
- HOGA1 (4-hydroxy-2-oxoglutarate aldolase 1)
- GOLGA8H (golgin A8 family member H)
- PCP4L1 (Purkinje cell protein 4 like 1)
- SLC36A4 (solute carrier family 36 member 4)
- SLC22A1 (solute carrier family 22 member 1)
- APBB1IP (amyloid beta precursor protein binding family B member 1 interacting protein)
- GARNL3 (GTPase activating Rap/RanGAP domain like 3)
- GBA1 (glucosylceramidase beta 1)
- CRYBB1 (crystallin beta B1)
- AURKB (aurora kinase B)
- KLHL13 (kelch like family member 13)
- HHAT (hedgehog acyltransferase)
- ENGASE (endo-beta-N-acetylglucosaminidase)
- NECAB2 (N-terminal EF-hand calcium binding protein 2)
- C10orf143 (chromosome 10 open reading frame 143)
- VOPP1 (VOPP1 WW domain binding protein)
- PIGP (phosphatidylinositol glycan anchor biosynthesis class P)
- RHOBTB2 (Rho related BTB domain containing 2)
- LRP5 (LDL receptor related protein 5)
- SLC12A8 (solute carrier family 12 member 8)
- PCP4 (Purkinje cell protein 4)
- NDUFA8 (NADH:ubiquinone oxidoreductase subunit A8)
- NAXE (NAD(P)HX epimerase)
- CREB3L2 (cAMP responsive element binding protein 3 like 2)
- HDAC2 (histone deacetylase 2)
- UPF3B (UPF3B regulator of nonsense mediated mRNA decay)
- PICK1 (protein interacting with PRKCA 1)
- SLC35F4 (solute carrier family 35 member F4)
- ZBTB44 (zinc finger and BTB domain containing 44)
- CP (ceruloplasmin)
- RPLP2 (ribosomal protein lateral stalk subunit P2)
- RPS6KB1 (ribosomal protein S6 kinase B1)
- GPC5 (glypican 5)
- SLC35A3 (solute carrier family 35 member A3)
- PYDC1 (pyrin domain containing 1)
- MAP10 (microtubule associated protein 10)
- CDKN2D (cyclin dependent kinase inhibitor 2D)
- CSMD1 (CUB and Sushi multiple domains 1)
- UNC13D (unc-13 homolog D)
- PLP2 (proteolipid protein 2)
- CCL26 (C-C motif chemokine ligand 26)
- RAB11FIP5 (RAB11 family interacting protein 5)
- ELAC2 (elaC ribonuclease Z 2)
- PRKAG1 (protein kinase AMP-activated non-catalytic subunit gamma 1)
- DDX31 (DEAD-box helicase 31)
- CALCOCO2 (calcium binding and coiled-coil domain 2)
- PARP9 (poly(ADP-ribose) polymerase family member 9)
- TRIM68 (tripartite motif containing 68)
- WFDC2 (WAP four-disulfide core domain 2)
- ADAMTS4 (ADAM metallopeptidase with thrombospondin type 1 motif 4)
- CPNE2 (copine 2)
- UROS (uroporphyrinogen III synthase)
- KCNH8 (potassium voltage-gated channel subfamily H member 8)
- FMC1 (formation of mitochondrial complex V assembly factor 1)
- SPR (sepiapterin reductase)
- PHF13 (PHD finger protein 13)
- MYO9A (myosin IXA)
- C12orf57 (chromosome 12 open reading frame 57)
- SLC49A4 (solute carrier family 49 member 4)
- TMEM250 (transmembrane protein 250)
- ARSG (arylsulfatase G)
- KANK3 (KN motif and ankyrin repeat domains 3)
- PROKR2 (prokineticin receptor 2)
- ZC3H4 (zinc finger CCCH-type containing 4)
- SYP (synaptophysin)
- ADRA1A (adrenoceptor alpha 1A)
- HMGCR (3-hydroxy-3-methylglutaryl-CoA reductase)
- TMOD2 (tropomodulin 2)
- MRI1 (methylthioribose-1-phosphate isomerase 1)
- TMEM165 (transmembrane protein 165)
- MRPL33 (mitochondrial ribosomal protein L33)
- RBM6 (RNA binding motif protein 6)
- IGFBP3 (insulin like growth factor binding protein 3)
- DEXI (Dexi homolog)
- TMC1 (transmembrane channel like 1)
- PLPP6 (phospholipid phosphatase 6)
- USP3 (ubiquitin specific peptidase 3)
- RAB8B (RAB8B, member RAS oncogene family)
- NPC1 (NPC intracellular cholesterol transporter 1)
- TMEM98 (transmembrane protein 98)
- MLPH (melanophilin)
- NCLN (nicalin)
- UBE2E2 (ubiquitin conjugating enzyme E2 E2)
- ARID3B (AT-rich interaction domain 3B)
- MPHOSPH9 (M-phase phosphoprotein 9)
- AIFM1 (apoptosis inducing factor mitochondria associated 1)
- LRP11 (LDL receptor related protein 11)
- NSMAF (neutral sphingomyelinase activation associated factor)
